# TSR1

Organism: Homo sapiens
Source: Harmonizome dataset CM4AI KOLF21J CRISPRi Gene Perturbation Atlas
Set type: gene perturbation
Association: gene-gene perturbation associations by differential expression of gene A following perturbation of gene B
Measurement: gene expression by RNA-seq

TSR1, 20S rRNA accumulation, homolog (S. cerevisiae).  (NCBI Entrez Gene Database, 55720)

Increased expression (365):
MMACHC MEX3B ABO OLFML2A DGKG KIFC1 TRIB3 ZNF30 ZNF366 LRFN1 ALDH1A2 CCDC33 ANGPTL2 SAMD10 NYNRIN SLC8A2 TNK1 SLC22A8 PNMA2 ADRB2 TRPC3 FCSK JMJD7 APP-DT ZNF582
ABCG5 ELP4 TMEM127 SLC61A1 SCARF2 IKZF3 LRRC8A CDC73 PPP1R16A FBXO44 ITGB5 B4GALT6 ZFAND2A KLC3 SENP8 SKA2 CLUH RTKN CBY1 TTC21A ALK CTHRC1 MYBPHL MYO7A SNX9
PGAM2 ENPEP CNOT3 A4GALT SCN2A SEMA6A TNFRSF13C USP21 ALOX12 ALOX15 RCL1 ARHGEF7 CD1D DDIT4L SLC5A8 CARD18 NXPH4 NIPSNAP3B PON3 UBE2N BIRC5 TNFAIP6 SLC9C2 SLC39A4 SLC23A1
UQCRHL LBR TRPV2 ADAMTSL2 TMEM82 TRIM45 PFDN2 TTPA CRX PARP10 TDRD7 GSG1 HMGA1 EML2 PEAR1 NOL3 HYAL3 SLC4A9 CYB561D1 ELMO2 BTLA TMTC4 TUBB4B OSBPL7 RSPO2
XKR9 NFAM1 ADAM33 NUDT8 DET1 PTGES3L LRRC56 GLYAT ZC3H11A PITPNM1 MYH3 CNNM1 PNLIPRP1 ALX1 FDXACB1 GPX4 ARVCF TMOD4 MYH2 ZNF224 TSPAN1 RAB36 TMEM40 WDR64 ANO9
RSPH4A LEAP2 FMO5 MTREX ELAPOR1 ASDURF H4C6 H4C4 CTXND1 CIMAP3 REELD1 LIPT2-AS1 DNAAF19 CIROZ TMEM272 CCNP SMIM41 PLAAT4 NSG2 FLACC1 SLC49A3 HYCC1 MARCHF9 CMKLR2 SAXO5
OR51M1 ZNF284 RHOXF2 WDR37 C5orf58 IRF9 RAB11FIP5 CD48 GAS1 FAM178B RNASE4 TRIO RNF17 TSSK3 PIGZ P2RY6 SYCP2 SLC22A14 ZNF99 DDX46 ACP2 CDK1 SCIMP GDF3 BEST1
PRDM7 OSTN CCDC66 HSPA12B FAM228A UNC119 COPE PPP2CA ARHGEF38 TRMT6 SEMA3B CNTFR MON1A ALG10B ADPRH VCX3B IMPG2 OCIAD1 SERINC4 HAVCR1 TDRD12 OLFML1 KLHL42 ZSCAN10 WDR48
VPS52 CKAP5 CREG1 KIAA0753 IL19 ISL1 ZNF146 OR2F1 ANKFN1 SERP2 SNAPC2 PF4 TADA2B AARSD1 DNAJB13 PLSCR2 CCDC159 TMCC2 PCDHGB1 RNFT2 LMNB1 HS3ST2 ZSCAN4 IGFBP3 PRSS3
KCNS3 HCRT PIK3IP1 DDX60 DNAH12 KCNA6 GHDC HTR2A NLRP14 ABI3 BCL3 CITED1 TSPAN16 RBPJL INSL3 GPC4 ORM2 CDC42EP1 LAMB4 CFD ZNF837 ZNF304 ADRA2A PACRG SHANK1
SAMSN1 PYY MYLK3 LOXHD1 GNMT EPHA8 CRYBA4 BROX VSTM1 CDCA4 SLC31A2 ANKS4B PCDH19 GLRB KBTBD3 DAW1 ADGRD1 TSPYL1 RNF208 RNF207 KIFC2 TCERG1 ZNF750 LIME1 ZNF470
PRCD RHOV ELL3 TWIST2 ELMOD2 CYSRT1 BTBD10 CCDC83 ACRBP RBP5 MAFF MAFB SPIN3 NLRP7 NLRP2 ICAM5 SGK2 EPSTI1 APOA1 CD38 PMCH STAP1 TMC3 DENND6B BMP2
CYP26A1 IL2RB PTK6 ZNF699 YY2 TMC1 SPHK1 ATP2A1 NWD2 TDO2 TNFSF9 FAM110D MB21D2 AIPL1 C2orf78 SP2 SUSD5 OR14A2 KPNA7 CYP4Z1 FGF10 KCNJ11 KCNJ10 MRFAP1L1 NUP88
ASAH2 CYP2W1 CBFA2T3 GH1 VPS9D1 ALAD OR1B1 C5orf15 ZNF385A MAPK14 FZD7 DISC1 DDX4 SLC8A3 PTBP1 CYP7B1 AP4M1 PPP1R3C NXF1 IFITM10 BANF2 IL33 AZU1 PAPSS1 LY6G5B
PRIMA1 MYCBPAP KCNH4 ZNF296 CHRDL2 OR2H2 MAVS YWHAG DNLZ CERK CENPB GABRB3 VPS28 SH3KBP1 ZNF24

Decreased expression (214):
TELO2, BOLA1, ZNF730, HELQ, CDKN2AIP, POLN, NFKB1, SCFD2, INSIG2, NEK11, SPOP, PRKCE, GDF15, KIF17, ARHGAP22, SNX18, PPIP5K1, KIAA1549L, RAD54L2, AP5B1, FRMD8, ZSCAN29, MTM1, ARMH1, WASHC2C,
LEMD2, IGSF5, TIAL1, TSPYL4, SLC35B2, TMEM62, H2BC21, PRSS12, TRIM61, ZNF799, SARDH, NPR1, CFAP97, DCBLD1, TACO1, NFASC, ERV3-1-ZNF117, STARD10, GORASP1, POLR3C, FRMD3, TMEM229B, PTER, ZNF501, MTERF2,
MERTK, GUCA1A, KLF11, POPDC1, TMEM91, SKIDA1, PKD1L3, CDC123, P4HA2, EHD1, GUF1, C1orf115, BCL7B, THAP7, LYPD6B, JUNB, MOCS1, CD163L1, DYRK1B, KIAA1586, EML6, EML1, EGFL7, IQCJ, PEX5,
THPO, SLC1A6, ABCC10, AP1G1, LAMA3, HSD11B1L, SYT11, KIFAP3, RPF1, TOX3, DPP6, GBGT1, SLC60A1, HACL2, H2BC13, CFAP68, CDIN1, KMT5C, DNAAF4, H1-1, PUS10, CCDC102B, NPIPB4, PLCB1, AKR1E2,
C1orf167, MEX3D, SUMO4, MAF, HPRT1, SLC25A18, PYDC1, A2M, CFAP43, PNPLA7, COPA, CDC50A, RBM48, PHLDB3, C2orf68, SPDYA, BPHL, PRR16, TLE4, ZNF675, TBC1D10A, SLC4A1AP, ACVR1, SLC52A3, CIPC,
CD59, FAM193B, TNFRSF21, GPKOW, AHR, PALM, ZKSCAN2, C11orf65, RASGEF1C, NSD1, ZNFX1, PWWP2B, CLC, SYPL1, MAN2A1, TRPC4AP, ANTXR2, HERC6, IGSF10, TPD52L2, SNRPD3, RAPGEF2, ADCY10, CLINT1, RSPH9,
CCDC71, NICN1, PBLD, SSRP1, SLC36A4, KNTC1, ZC3H12C, PPIH, BCORL1, ZNF75D, CHST15, PROS1, FAT1, FBXL14, GSAP, LMBR1, DNAH3, SLC22A3, ZNF34, PLA2G15, DGKB, PPP4R1, HRK, GRM3, GRM8,
EIF1AD, MPI, NOC4L, ATP8B2, MGMT, FST, COLQ, MMP23B, BFSP1, SLC37A4, DIO2, IFI27, SLC25A28, QSER1, RHBDF1, GLRX, ETS1, PAQR4, SLC9B2, ZNF211, NUTM2E, KCNH6, MSH4, ZFP37, TCF15,
RP9, GRIK1, ZNF829, ENKD1, ABHD6, ARL6IP4, VAMP7, ZCCHC7, INTS15, LPAR2, TUNAR, PHLPP2, DPP8, MID1IP1
